CPC004 VCAP 24H-BRD-K77830450 (forskolin)-10.0
Homo sapiens, Enrichr library LINCS L1000 Chem Pert

Set type: genes differentially expressed after treatment with a drug or compound
Resource: https://clue.io/

Up-regulated or higher (4):
ODR4, APOOL, NEU2, P4HA2

Down-regulated or lower (8):
CMA1 IKBKB RAB11B CDKN2D CRYZ AKT1 SPTAN1 KYAT3
